# fluspirilene-6463

Organism: Homo sapiens
Source: Harmonizome dataset CMAP Signatures of Differentially Expressed Genes for Small Molecules
Set type: small molecule perturbation
Association: gene-small molecule associations by differential expression of gene following small molecule perturbation
Measurement: gene expression by microarray

Increased expression (99):
- ERO1B (endoplasmic reticulum oxidoreductase 1 beta)
- HERPUD1 (homocysteine inducible ER protein with ubiquitin like domain 1)
- GADD45B (growth arrest and DNA damage inducible beta)
- EGR3 (early growth response 3)
- TRIM2 (tripartite motif containing 2)
- RCAN1 (regulator of calcineurin 1)
- DDIT3 (DNA damage inducible transcript 3)
- TNFAIP3 (TNF alpha induced protein 3)
- TNFSF10 (TNF superfamily member 10)
- FOSB (FosB proto-oncogene, AP-1 transcription factor subunit)
- ABI2 (abl interactor 2)
- DLX2 (distal-less homeobox 2)
- FBLN1 (fibulin 1)
- IER2 (immediate early response 2)
- MCAM (melanoma cell adhesion molecule)
- DNAAF11 (dynein axonemal assembly factor 11)
- DNAJB9 (DnaJ heat shock protein family (Hsp40) member B9)
- MYCL (MYCL proto-oncogene, bHLH transcription factor)
- CCNG2 (cyclin G2)
- INHBE (inhibin subunit beta E)
- POMT2 (protein O-mannosyltransferase 2)
- CTNNA1 (catenin alpha 1)
- CDC42BPA (CDC42 binding protein kinase alpha)
- IFIT1 (interferon induced protein with tetratricopeptide repeats 1)
- BAIAP2 (BAR/IMD domain containing adaptor protein 2)
- IL6 (interleukin 6)
- KLF6 (KLF transcription factor 6)
- NR4A2 (nuclear receptor subfamily 4 group A member 2)
- FSCN1 (fascin actin-bundling protein 1)
- ARC (activity regulated cytoskeleton associated protein)
- EGR1 (early growth response 1)
- ISG20 (interferon stimulated exonuclease gene 20)
- SARM1 (sterile alpha and TIR motif containing 1)
- VEGFD (vascular endothelial growth factor D)
- TYRP1 (tyrosinase related protein 1)
- KLF2 (KLF transcription factor 2)
- DUSP1 (dual specificity phosphatase 1)
- TENT5C (terminal nucleotidyltransferase 5C)
- MT1F (metallothionein 1F)
- PHLDA1 (pleckstrin homology like domain family A member 1)
- FOS (Fos proto-oncogene, AP-1 transcription factor subunit)
- SAT1 (spermidine/spermine N1-acetyltransferase 1)
- PRPH2 (peripherin 2)
- SLC1A4 (solute carrier family 1 member 4)
- ATF3 (activating transcription factor 3)
- SLC30A3 (solute carrier family 30 member 3)
- LPIN1 (lipin 1)
- PMAIP1 (phorbol-12-myristate-13-acetate-induced protein 1)
- NR4A1 (nuclear receptor subfamily 4 group A member 1)
- INSIG1 (insulin induced gene 1)
- CCN2 (cellular communication network factor 2)
- KLHL24 (kelch like family member 24)
- JUN (Jun proto-oncogene, AP-1 transcription factor subunit)
- CDKN1C (cyclin dependent kinase inhibitor 1C)
- SLCO4C1 (solute carrier organic anion transporter family member 4C1)
- MAFF (MAF bZIP transcription factor F)
- EGR2 (early growth response 2)
- GADD45A (growth arrest and DNA damage inducible alpha)
- DNAJC4 (DnaJ heat shock protein family (Hsp40) member C4)
- SCN10A (sodium voltage-gated channel alpha subunit 10)
- SLC7A11 (solute carrier family 7 member 11)
- DAPK3 (death associated protein kinase 3)
- RAB11B (RAB11B, member RAS oncogene family)
- ANG (angiogenin)
- BBC3 (BCL2 binding component 3)
- MXD4 (MAX dimerization protein 4)
- SOX9 (SRY-box transcription factor 9)
- ARHGAP26 (Rho GTPase activating protein 26)
- NR4A3 (nuclear receptor subfamily 4 group A member 3)
- DUSP4 (dual specificity phosphatase 4)
- MVD (mevalonate diphosphate decarboxylase)
- NEFM (neurofilament medium chain)
- C5AR1 (complement C5a receptor 1)
- PIDD1 (p53-induced death domain protein 1)
- CHAC1 (ChaC glutathione specific gamma-glutamylcyclotransferase 1)
- WHRN (whirlin)
- RNF122 (ring finger protein 122)
- RND1 (Rho family GTPase 1)
- TEX14 (testis expressed 14, intercellular bridge forming factor)
- CHRNB2 (cholinergic receptor nicotinic beta 2 subunit)
- BHLHE40 (basic helix-loop-helix family member e40)
- VPS13D (vacuolar protein sorting 13 homolog D)
- DDIT4 (DNA damage inducible transcript 4)
- LDLR (low density lipoprotein receptor)
- EGR4 (early growth response 4)
- ERAP1 (endoplasmic reticulum aminopeptidase 1)
- LRRC75B (leucine rich repeat containing 75B)
- PDIA4 (protein disulfide isomerase family A member 4)
- CD55 (CD55 molecule (Cromer blood group))
- ARL14 (ARF like GTPase 14)
- GEM (GTP binding protein overexpressed in skeletal muscle)
- PPP1R15A (protein phosphatase 1 regulatory subunit 15A)
- JUNB (JunB proto-oncogene, AP-1 transcription factor subunit)
- PLCL2 (phospholipase C like 2)
- ADAM12 (ADAM metallopeptidase domain 12)
- IRF1 (interferon regulatory factor 1)
- H3C2 (H3 clustered histone 2)
- MT1X (metallothionein 1X)
- NSUN6 (NOP2/Sun RNA methyltransferase 6)

Decreased expression (98):
DNAJA4 RHPN1-AS1 AUTS2 DNM1 PAIP2B MECR DGCR11 NOL12 SLC41A3 ZBTB39 RTL10 CNR2 RBM41 PPT2 GALK1 HSPB6 TTLL1 DFFB NPY5R ENO2 BCL11B PROCR NLK IKZF5 LYRM9
CLSPN PDE6C KATNIP CLDN17 DUSP2 FBXO22 SKI MXD3 CENPO SUV39H2 PLEKHM2 TPST2 TOE1 TAF15 CXXC4 L2HGDH PAFAH1B2 GNA13 PUS7L SLC25A28 SMPDL3B NFE2L3 ZNF324 GTF2A1 BMP15
ARMC7 RP2 ACTR3B BAG4 SYNC DCLRE1A SCYL2 HAUS6 MAP3K1 HOXC5 HOOK1 VASH2 SLC68A1 FAAH GLB1L2 WDR76 HTR1E ZKSCAN3 MCTP1 PHC1 ZC3H3 LRRC61 DCAF13 BRIP1 ORC1
RCAN3 ABCA11P FLT4 TRAPPC14 USP21 RPL23AP32 KRT13 AKAP12 DLEU2 CORO1A PKD1L1-AS1 NUDT18 HMGB3P1 PRRG4 OSGEPL1 HSPA1L CA2 HELLS LOC729164 TMEM254 TRABD CTPS1 TRAIP
